Set: Medroxyprogesterone acetate_SW1417
Species: Homo sapiens
Database: Harmonizome dataset Tahoe Therapeutics Tahoe 100M Perturbation Atlas
Description: Medroxyprogesterone acetate perturbation in SW1417 cell line (Tahoe Therapeutics)
Set type: drug perturbation
Association: gene-drug perturbation associations by differential expression of gene following drug perturbation
Measurement: gene expression by RNA-seq

Increased expression (100):
EEF1G, GAPDH, FTH1, PGK1, LDHA, PABPC1, FAT1, PDIA3, PKM, ERO1A, SLC2A1, EEF2, MAML2, KRT19, CEMIP, ESYT2, ZMYND8, MACC1, B2M, CCNL1, RNF43, GPRC5A, RPL35A, RPL13A, RPS6,
TGFBI, RAD51B, ACTG1, IFITM1, SCD, ELF3, MKRN1, HSP90B1, CTSA, PHC3, ZBTB20, BMPR2, KDM7A, RPLP0, MUC13, IFITM3, RPS2, STIP1, NCOA6, ADM, P4HA1, IMMP2L, KRT18, SEMA3B, BAZ2A,
UBXN4, CYP2S1, LOC112694756, ATP1A4, P4HB, CNOT3, NACA, NONO, NDRG1, TEAD1, CAPRIN1, WNK1, RPL27, TXNIP, ANXA4, SH3RF1, NR6A1, DNM2, SBF2, FNBP4, NUFIP2, RPS26, MYC, PKP4, ARPC2,
GBE1, PTCH1, IFI6, STAT1, RPS13, GANAB, LRRC58, RPS25, ATP9A, RAD23B, RPL30, MYH9, USP34, SLC2A3, RBM33, LCOR, NBAS, SFTPA2, XYLT1, RPS14, ENO1, PCBP1, ZFHX3, RPS27, KTN1

Decreased expression (100):
- PTMA (prothymosin alpha)
- DCBLD2 (discoidin, CUB and LCCL domain containing 2)
- ARL6IP1 (ARL6 interacting reticulophagy regulator 1)
- TMSB10 (thymosin beta 10)
- FTL (ferritin light chain)
- RBM39 (RNA binding motif protein 39)
- ABTB2 (ankyrin repeat and BTB domain containing 2)
- IFRD1 (interferon related developmental regulator 1)
- EZR (ezrin)
- VCL (vinculin)
- SMURF2 (SMAD specific E3 ubiquitin protein ligase 2)
- YWHAZ (tyrosine 3-monooxygenase/tryptophan 5-monooxygenase activation protein zeta)
- NCEH1 (neutral cholesterol ester hydrolase 1)
- CALM2 (calmodulin 2)
- AHNAK (AHNAK nucleoprotein)
- SPAG9 (sperm associated antigen 9)
- NAV2 (neuron navigator 2)
- EPCAM (epithelial cell adhesion molecule)
- VMP1 (vacuole membrane protein 1)
- EPS8 (EGFR pathway substrate 8, signaling adaptor)
- SLC20A2 (solute carrier family 20 member 2)
- CENPF (centromere protein F)
- GARS1 (glycyl-tRNA synthetase 1)
- TOP2A (DNA topoisomerase II alpha)
- PERP (p53 apoptosis effector related to PMP22)
- NEDD4L (NEDD4 like E3 ubiquitin protein ligase)
- ANKRD11 (ankyrin repeat domain 11)
- TES (testin LIM domain protein)
- MKI67 (marker of proliferation Ki-67)
- OXSR1 (oxidative stress responsive kinase 1)
- RAB7A (RAB7A, member RAS oncogene family)
- TRA2A (transformer 2 alpha homolog)
- KRT8 (keratin 8)
- SNX9 (sorting nexin 9)
- AFDN (afadin, adherens junction formation factor)
- HSPA5 (heat shock protein family A (Hsp70) member 5)
- HNRNPA2B1 (heterogeneous nuclear ribonucleoprotein A2/B1)
- RPL32 (ribosomal protein L32)
- GLS2 (glutaminase 2)
- TMSB4X (thymosin beta 4 X-linked)
- RHEB (Ras homolog, mTORC1 binding)
- PTPRN2 (protein tyrosine phosphatase receptor type N2)
- ITGB1 (integrin subunit beta 1)
- RAD21 (RAD21 cohesin complex component)
- TPX2 (TPX2 microtubule nucleation factor)
- LRPPRC (leucine rich pentatricopeptide repeat containing)
- ECT2 (epithelial cell transforming 2)
- H1-0 (H1.0 linker histone)
- ACTN4 (actinin alpha 4)
- GNAS (GNAS complex locus)
- AGAP1 (ArfGAP with GTPase domain, ankyrin repeat and PH domain 1)
- HNRNPH1 (heterogeneous nuclear ribonucleoprotein H1)
- IER3 (immediate early response 3)
- NCOA3 (nuclear receptor coactivator 3)
- CTNNB1 (catenin beta 1)
- STAU1 (staufen double-stranded RNA binding protein 1)
- JMJD1C (jumonji domain containing 1C)
- RYBP (RING1 and YY1 binding protein)
- ARHGAP5 (Rho GTPase activating protein 5)
- MAPK8 (mitogen-activated protein kinase 8)
- LUC7L3 (LUC7 like 3 pre-mRNA splicing factor)
- SENP5 (SUMO specific peptidase 5)
- CENPE (centromere protein E)
- MAP4K4 (mitogen-activated protein kinase kinase kinase kinase 4)
- CSNK1A1 (casein kinase 1 alpha 1)
- ASPM (assembly factor for spindle microtubules)
- MATR3 (matrin 3)
- SLC20A1 (solute carrier family 20 member 1)
- ZNF292 (zinc finger protein 292)
- TJP1 (tight junction protein 1)
- LMNA (lamin A/C)
- UBR5 (ubiquitin protein ligase E3 component n-recognin 5)
- NFAT5 (nuclear factor of activated T cells 5)
- UBC (ubiquitin C)
- ZBTB38 (zinc finger and BTB domain containing 38)
- ARID4B (AT-rich interaction domain 4B)
- FRMD5 (FERM domain containing 5)
- TFG (trafficking from ER to golgi regulator)
- NPM1 (nucleophosmin 1)
- CTNNA1 (catenin alpha 1)
- USP9X (ubiquitin specific peptidase 9 X-linked)
- CTNND1 (catenin delta 1)
- SMC4 (structural maintenance of chromosomes 4)
- SMAD2 (SMAD family member 2)
- TOP1 (DNA topoisomerase I)
- LMO7 (LIM domain 7)
- MEF2A (myocyte enhancer factor 2A)
- MARCHF6 (membrane associated ring-CH-type finger 6)
- PATJ (PATJ crumbs cell polarity complex component)
- HNRNPU (heterogeneous nuclear ribonucleoprotein U)
- FHL2 (four and a half LIM domains 2)
- UBE2V1 (ubiquitin conjugating enzyme E2 V1)
- ROCK2 (Rho associated coiled-coil containing protein kinase 2)
- TUFT1 (tuftelin 1)
- CD55 (CD55 molecule (Cromer blood group))
- AP3B1 (adaptor related protein complex 3 subunit beta 1)
- USP15 (ubiquitin specific peptidase 15)
- MYO1E (myosin IE)
- HSP90AB1 (heat shock protein 90 alpha family class B member 1)
- PRP4K (pre-mRNA processing factor kinase PRP4K)
